CPC012 HT29 6H-BRD-K35004659-10.0
Homo sapiens, Enrichr library LINCS L1000 Chem Pert

Set type: genes differentially expressed after treatment with a drug or compound
Resource: https://clue.io/

Up-regulated or higher (23):
CLDN15, TES, APMAP, NPAS2, DKK3, BMP10, ACSBG1, EPOR, ANKRA2, DMWD, C1orf35, CARMIL1, BLTP1, DHRS2, MRPL24, CENPS, BCKDK, NPAS1, ABCC6, CRK, ATP5F1D, TMEM230, AMDHD2

Down-regulated or lower (8):
- ATP6V0E1 (ATPase H+ transporting V0 subunit e1)
- ARID4B (AT-rich interaction domain 4B)
- CD4 (CD4 molecule)
- MYO1F (myosin IF)
- RREB1 (ras responsive element binding protein 1)
- REEP4 (receptor accessory protein 4)
- NPEPL1 (aminopeptidase like 1)
- ATP2A3 (ATPase sarcoplasmic/endoplasmic reticulum Ca2+ transporting 3)
